TALDO1
Homo sapiens, CM4AI KOLF21J CRISPRi Gene Perturbation Atlas, Harmonizome

Up-regulated genes (257):
GOLGA6C, ACER3, GPR25, RBM20, AGFG1, RTN4RL1, RAN, OXTR, CFH, GATA1, PPP1R27, SULT1B1, OR10AG1, WDTC1, UCN, CDHR4, HHIPL1, CATSPER3, ZNF132, FPR1, TMEM45B, PRCD, GOT1, LYPD5, SLC3A1,
MFAP4, MC5R, RBM28, TLR7, COL7A1, ATP1A4, IQGAP1, C16orf82, NPPB, BCL2L15, BOLL, DYDC1, ST6GALNAC2, CBLIF, CCDC167, RLBP1, ITIH6, CD180, SST, FSD1, HBB, ALKAL1, GIPC3, CCL25, EIF5A2,
NUDT7, NOX1, DCLK3, RASA4B, E2F5, WDHD1, CLDN2, TCF4, CCL27, GDF7, PDK4, SPMIP9, ANXA1, ARL13A, SLC17A9, GIMAP4, IRGM, TCEAL3, MGAT4D, ADH1A, OSR2, TGM6, RNF222, FGFR1, ZNF184,
ALOXE3, SP2, ENTPD2, CCDC190, ACSL1, SPHKAP, LOC114841035, ORC1, SLC26A4, TMEM14B, PROS1, MAEL, ITSN1, SH2D6, CCDC73, KIF26B, SLC60A2, DMP1, SLC25A5, GBP6, CKMT1B, KY, CDHR2, SP100, GPHRA,
CLCA1, PREB, ACKR1, CLEC6A, SCN3A, PPM1E, STMN2, CTRB1, GPR162, OAZ3, HEPACAM, ROBO4, CACNA1I, ANKRD34A, TAS2R19, PON1, NBPF8, ISM2, PLP2, BDKRB1, TMPRSS11D, GRAP2, SQOR, RPL7, CIBAR2,
KRT17, MDFIC2, C1QTNF7, PDCL2, WFIKKN2, C6orf118, OR56A4, SPATA9, ICAM4, MYMK, PAX6, RNF112, ART3, MTTP, STT3B, TMEM9, TP63, COASY, FAM167A, SLCO1B1, SDK2, TEX38, VN1R2, EPO, GLIPR1L2,
OR9H1, SFTA2, KLHL4, GSTT2B, SLC49A3, NSD3, C11orf91, RAC2, CRYBB2, PRDM16, FMR1NB, KHK, ANKRD62, HNF1B, PTPRH, PSMD10, SETD9, BIRC3, CNKSR3, CRYGN, GOLGA6L4, ART1, SEPTIN12, RSRC2, TSNAXIP1,
ERICH6B, PCDHGA9, NPAP1, ADAM32, SKP1, SERPINB2, SERPINB13, KCNRG, SPATA17, CHRM4, INSYN2B, OTOP3, CLDN5, GPR55, ITK, CNIH4, NKX6-1, MEOX2, MIA, SCG2, SLA2, PABPC1L2A, CIMAP1D, ZNF750, NT5C1A,
PENK, TNR, PGRMC2, SPATA31G1, CCDC13, GOLGB1, ARGFX, MPIG6B, THTPA, CXCL3, IL31RA, EQTN, PITX3, DEFB107B, ASXL3, CLEC3A, KCNS2, MED13L, CD37, MS4A5, SH3TC2, SBSN, ADGRD1, ANKRD20A1, SDSL,
HPD, DMRT1, PCDH19, TRIM7, IRX5, TTLL5, SLC25A45, CFAP69, MYOM2, PCBP1, MPHOSPH10, SLC52A1, LY96, EIF2S3B, ITGB3, ERVW-1, ANPEP, OR2A12, CD300LG, PPBP, CDCP2, C10orf105, RRP36, C5orf15, SAMD4A,
CPLX3, HES7, YIPF4, SLCO1C1, FBXL8, IQCF1, MESP1
